# idoxuridine-4785

Organism: Homo sapiens
Source: Harmonizome dataset CMAP Signatures of Differentially Expressed Genes for Small Molecules
Set type: small molecule perturbation
Association: gene-small molecule associations by differential expression of gene following small molecule perturbation
Measurement: gene expression by microarray

Increased expression (99):
- AAK1 (AP2 associated kinase 1)
- ACP3 (acid phosphatase 3)
- ADAMTS13 (ADAM metallopeptidase with thrombospondin type 1 motif 13)
- ALOX15B (arachidonate 15-lipoxygenase type B)
- ALOX5 (arachidonate 5-lipoxygenase)
- ARHGAP4 (Rho GTPase activating protein 4)
- AXL (AXL receptor tyrosine kinase)
- B3GNT4 (UDP-GlcNAc:betaGal beta-1,3-N-acetylglucosaminyltransferase 4)
- B4GALT1 (beta-1,4-galactosyltransferase 1)
- BBS9 (Bardet-Biedl syndrome 9)
- BET1L (Bet1 golgi vesicular membrane trafficking protein like)
- BMAL1 (basic helix-loop-helix ARNT like 1)
- BRINP2 (BMP/retinoic acid inducible neural specific 2)
- CAPN9 (calpain 9)
- CARTPT (CART prepropeptide)
- CD209 (CD209 molecule)
- CD47 (CD47 molecule)
- CHML (CHM like Rab escort protein)
- CHST7 (carbohydrate sulfotransferase 7)
- CIB2 (calcium and integrin binding family member 2)
- CNTFR (ciliary neurotrophic factor receptor)
- CPEB3 (cytoplasmic polyadenylation element binding protein 3)
- CPNE7 (copine 7)
- CYP26A1 (cytochrome P450 family 26 subfamily A member 1)
- CYTH4 (cytohesin 4)
- DENND2B (DENN domain containing 2B)
- DEPP1 (DEPP autophagy regulator 1)
- DHRS2 (dehydrogenase/reductase 2)
- DRD2 (dopamine receptor D2)
- EFNA3 (ephrin A3)
- ESR1 (estrogen receptor 1)
- FAM184A (family with sequence similarity 184 member A)
- FILIP1L (filamin A interacting protein 1 like)
- FLRT2 (fibronectin leucine rich transmembrane protein 2)
- GAL (galanin and GMAP prepropeptide)
- GPD2 (glycerol-3-phosphate dehydrogenase 2)
- GPER1 (G protein-coupled estrogen receptor 1)
- GPNMB (glycoprotein nmb)
- HNF4A (hepatocyte nuclear factor 4 alpha)
- HOXC4 (homeobox C4)
- HOXC5 (homeobox C5)
- HPGD (15-hydroxyprostaglandin dehydrogenase)
- IGFBP3 (insulin like growth factor binding protein 3)
- IKZF1 (IKAROS family zinc finger 1)
- IRS2 (insulin receptor substrate 2)
- ITGA7 (integrin subunit alpha 7)
- JAG1 (jagged canonical Notch ligand 1)
- KAT8 (lysine acetyltransferase 8)
- KCNAB1 (potassium voltage-gated channel subfamily A regulatory beta subunit 1)
- KHK (ketohexokinase)
- KLF13 (KLF transcription factor 13)
- MAGEB1 (MAGE family member B1)
- MAP3K8 (mitogen-activated protein kinase kinase kinase 8)
- MCF2L (MCF.2 cell line derived transforming sequence like)
- MERTK (MER proto-oncogene, tyrosine kinase)
- MPP2 (MAGUK p55 scaffold protein 2)
- MST1L (macrophage stimulating 1 like (pseudogene))
- MTA2 (metastasis associated 1 family member 2)
- NBR2 (neighbor of BRCA1 lncRNA 2)
- NIPAL2 (NIPA like domain containing 2)
- NOX5 (NADPH oxidase 5)
- ODAD2 (outer dynein arm docking complex subunit 2)
- PADI3 (peptidyl arginine deiminase 3)
- PDE11A (phosphodiesterase 11A)
- PDPR (pyruvate dehydrogenase phosphatase regulatory subunit)
- PER3 (period circadian regulator 3)
- PIDD1 (p53-induced death domain protein 1)
- PLA2G6 (phospholipase A2 group VI)
- PLAT (plasminogen activator, tissue type)
- POM121L2 (POM121 transmembrane nucleoporin like 2)
- POU5F1B (POU class 5 homeobox 1B)
- PSEN2 (presenilin 2)
- RAD51B (RAD51 paralog B)
- RBBP9 (RB binding protein 9, serine hydrolase)
- RPS3A (ribosomal protein S3A)
- RPS4Y1 (ribosomal protein S4 Y-linked 1)
- RUNX1 (RUNX family transcription factor 1)
- SCAMP1 (secretory carrier membrane protein 1)
- SENP5 (SUMO specific peptidase 5)
- SLC1A7 (solute carrier family 1 member 7)
- SLC2A10 (solute carrier family 2 member 10)
- SLC3A1 (solute carrier family 3 member 1)
- SLC7A8 (solute carrier family 7 member 8)
- SMAD5 (SMAD family member 5)
- SNCG (synuclein gamma)
- SRRT (serrate, RNA effector molecule)
- ST6GAL1 (ST6 beta-galactoside alpha-2,6-sialyltransferase 1)
- STK3 (serine/threonine kinase 3)
- SUGP1 (SURP and G-patch domain containing 1)
- TGFBR3 (transforming growth factor beta receptor 3)
- THPO (thrombopoietin)
- TK2 (thymidine kinase 2)
- TLR2 (toll like receptor 2)
- TRPM3 (transient receptor potential cation channel subfamily M member 3)
- USB1 (U6 snRNA biogenesis phosphodiesterase 1)
- VARS1 (valyl-tRNA synthetase 1)
- WDFY3 (WD repeat and FYVE domain containing 3)
- ZER1 (zyg-11 related cell cycle regulator)
- ZNF675 (zinc finger protein 675)

Decreased expression (100):
- MRNIP (MRN complex interacting protein)
- DTWD1 (DTW motif tRNA-uridine aminocarboxypropyltransferase 1)
- HELZ (helicase with zinc finger)
- ATAD5 (ATPase family AAA domain containing 5)
- H2BC4 (H2B clustered histone 4)
- TMEM184C (transmembrane protein 184C)
- S100A2 (S100 calcium binding protein A2)
- KHDRBS3 (KH RNA binding domain containing, signal transduction associated 3)
- POP1 (POP1 ribonuclease P/MRP subunit)
- CNGB3 (cyclic nucleotide gated channel subunit beta 3)
- MVD (mevalonate diphosphate decarboxylase)
- SLC12A5 (solute carrier family 12 member 5)
- BTD (biotinidase)
- PRICKLE3 (prickle planar cell polarity protein 3)
- TRIM25 (tripartite motif containing 25)
- H2AC13 (H2A clustered histone 13)
- KMT5A (lysine methyltransferase 5A)
- RPL10L (ribosomal protein L10 like)
- TSPO (translocator protein)
- XYLT2 (xylosyltransferase 2)
- PCSK7 (proprotein convertase subtilisin/kexin type 7)
- TMEM132A (transmembrane protein 132A)
- MAP9 (microtubule associated protein 9)
- IFIT1 (interferon induced protein with tetratricopeptide repeats 1)
- WDR4 (WDR4 tRNA N7-guanosine methyltransferase non-catalytic subunit)
- SDC3 (syndecan 3)
- FBXL2 (F-box and leucine rich repeat protein 2)
- BBS10 (Bardet-Biedl syndrome 10)
- APBB3 (amyloid beta precursor protein binding family B member 3)
- SPINK5 (serine peptidase inhibitor Kazal type 5)
- ERN2 (endoplasmic reticulum to nucleus signaling 2)
- SLC19A2 (solute carrier family 19 member 2)
- GNG4 (G protein subunit gamma 4)
- IPPK (inositol-pentakisphosphate 2-kinase)
- XK (X-linked Kx blood group antigen, Kell and VPS13A binding protein)
- CCNL2 (cyclin L2)
- METTL2B (methyltransferase 2B, tRNA N3-cytidine)
- PDZRN3 (PDZ domain containing ring finger 3)
- VAV1 (vav guanine nucleotide exchange factor 1)
- KCTD17 (potassium channel tetramerization domain containing 17)
- KRT31 (keratin 31)
- SLC68A1 (solute carrier family 68 member 1)
- STAG3 (STAG3 cohesin complex component)
- SNAPC2 (small nuclear RNA activating complex polypeptide 2)
- MAP4K3 (mitogen-activated protein kinase kinase kinase kinase 3)
- ZNF35 (zinc finger protein 35)
- NFE2L3 (NFE2 like bZIP transcription factor 3)
- NCSTN (nicastrin)
- ZNF211 (zinc finger protein 211)
- LINC00597 (long independently transcribed non-coding RNA 597)
- ABCA11P (ATP binding cassette subfamily A member 11, pseudogene)
- PRR14L (proline rich 14 like)
- FBXO22 (F-box protein 22)
- OR7E156P (olfactory receptor family 7 subfamily E member 156 pseudogene)
- SLC35C1 (solute carrier family 35 member C1)
- ZNF250 (zinc finger protein 250)
- FSD1 (fibronectin type III and SPRY domain containing 1)
- TMC7 (transmembrane channel like 7)
- STEAP4 (STEAP4 metalloreductase)
- HYI (hydroxypyruvate isomerase (putative))
- ZBTB22 (zinc finger and BTB domain containing 22)
- PLEKHG6 (pleckstrin homology and RhoGEF domain containing G6)
- ZNF586 (zinc finger protein 586)
- SLC27A5 (solute carrier family 27 member 5)
- TMEM53 (transmembrane protein 53)
- ZNF446 (zinc finger protein 446)
- LRIG1 (leucine rich repeats and immunoglobulin like domains 1)
- PADI2 (peptidyl arginine deiminase 2)
- LMBR1L (limb development membrane protein 1 like)
- DHX35 (DEAH-box helicase 35)
- CRIP1 (cysteine rich protein 1)
- ZBTB48 (zinc finger and BTB domain containing 48)
- PLA2G3 (phospholipase A2 group III)
- CAMTA2 (calmodulin binding transcription activator 2)
- PSKH1 (protein serine kinase H1)
- SKIC2 (SKI2 subunit of superkiller complex)
- CWC25 (CWC25 spliceosome associated protein)
- RPH3AL (rabphilin 3A like (without C2 domains))
- H4C4 (H4 clustered histone 4)
- PPIP5K1 (diphosphoinositol pentakisphosphate kinase 1)
- TRMU (tRNA mitochondrial 2-thiouridylase)
- GPATCH3 (G-patch domain containing 3)
- MUC3B (mucin 3B, cell surface associated)
- IDI2-AS1 (IDI2 antisense RNA 1)
- ARHGEF5 (Rho guanine nucleotide exchange factor 5)
- LAMB3 (laminin subunit beta 3)
- CDK3 (cyclin dependent kinase 3)
- ZNF652 (zinc finger protein 652)
- EXD3 (exonuclease 3'-5' domain containing 3)
- CCDC85C (coiled-coil domain containing 85C)
- GINS4 (GINS complex subunit 4)
- FGD6 (FYVE, RhoGEF and PH domain containing 6)
- KRT8P12 (keratin 8 pseudogene 12)
- ZNF665 (zinc finger protein 665)
- ZNF205 (zinc finger protein 205)
- ODF2 (outer dense fiber of sperm tails 2)
- TRAIP (TRAF interacting protein)
- TDRD12 (tudor domain containing 12)
- KYAT1 (kynurenine aminotransferase 1)
- TIMM50 (translocase of inner mitochondrial membrane 50)
